Organism: Homo sapiens
Source: Harmonizome dataset LINCS L1000 CMAP Signatures of Differentially Expressed Genes for Small Molecules
Set type: small molecule perturbation
Association: gene-small molecule associations by differential expression of gene following small molecule perturbation
Measurement: gene expression by L1000 assay

Increased expression (22):
- ADD3 (adducin 3)
- AEBP1 (AE binding protein 1)
- ARMCX2 (armadillo repeat containing X-linked 2)
- CAV1 (caveolin 1)
- CCND2 (cyclin D2)
- CDH11 (cadherin 11)
- CILP (cartilage intermediate layer protein)
- CPA3 (carboxypeptidase A3)
- EMP1 (epithelial membrane protein 1)
- EPAS1 (endothelial PAS domain protein 1)
- EPCAM (epithelial cell adhesion molecule)
- FAM107A (family with sequence similarity 107 member A)
- GPNMB (glycoprotein nmb)
- KRT19 (keratin 19)
- POSTN (periostin)
- RGCC (regulator of cell cycle)
- SCGB1D2 (secretoglobin family 1D member 2)
- SCGB2A1 (secretoglobin family 2A member 1)
- SPARCL1 (SPARC like 1)
- SYNE3 (spectrin repeat containing nuclear envelope family member 3)
- TCF4 (transcription factor 4)
- VTCN1 (V-set domain containing T cell activation inhibitor 1)

Decreased expression (11):
1060P11.3, ABHD2, CNDP2, ELP1, JPT1, NKX3-1, NPY, PSD3, SLC16A3, TM9SF3, TMPRSS2

Gene set: BRD-K15640888_Benzoic acid 5-amino-1-(4-methoxy-benzenesulfonyl)-1H-pyrazol-3-yl ester_VCAP_6.0_h_10.0_um
